# CPC018 HEPG2 6H-butein-10.0

Organism: Homo sapiens
Source: Enrichr library LINCS L1000 Chem Pert
Set type: genes differentially expressed after treatment with a drug or compound
Resource: https://clue.io/

Up-regulated or higher (82):
STAMBP, DNAI2, CRY2, PLCE1, DKFZP434A062, IL16, LAMB4, NR0B2, C5, NR2E3, YIPF1, GRN, PTK2B, ISG20L2, BBS4, ANGPT2, DNTTIP2, CREB3L1, CSPP1, ARHGEF3, ALDH1A3, TLCD3A, HNRNPA3, RHOV, PVR,
CLN3, ATG9A, SYNGR3, CASKIN2, USP14, CDHR1, ZNF10, ECD, AAK1, CLCNKB, PPFIBP2, GTF2H3, CILP, HEBP1, ANK1, GJB3, AHSA1, ERLIN1, KNL1, SYK, ERAL1, GRTP1, PPIA, PRC1, SLC5A6,
HSPH1, ANAPC13, DCAF11, CCHCR1, KATNA1, CDC42EP1, HLF, BNC2, COL4A3, TWF2, ABCF2, WSB1, CAPZA2, AIMP1, KCNJ5, CALU, ADRA1A, MPC2, B9D2, IFNGR1, ANP32A, LOXL1, AICDA, TP53BP2, BIRC2,
BTD, NOX4, NPAS1, CRTC3, MELK, XK, PSTPIP2

Down-regulated or lower (44):
ATP9A, MAPKAPK5, OR10J1, NRTN, ESRRA, RAB11FIP2, IL1R1, CALML5, NMT1, BCL7A, ZNF787, FBRS, LINC01565, FAM149B1, CCDC40, LHCGR, ZNHIT2, BEND5, TCEA2, CAPRIN1, ASAP3, BBS7, HGF, LSR, CCDC33,
ADAMTS7, ZNF79, RUVBL1, ZNHIT3, NPAS2, MTCL1, CPSF7, ZNF783, NRF1, ARID1A, ZNHIT6, DPF2, CAPNS1, FAM234B, ATP5PD, CD164, EID1, MYL9, NRSN2
